Gene list: LJP006 A375 24H-ZSTK-474-3.33
Species: Homo sapiens
Database: Enrichr library LINCS L1000 Chem Pert
Set type: genes differentially expressed after treatment with a drug or compound
Resource: https://clue.io/

Up-regulated or higher (84):
TXNIP, CAPN3, FOLR1, STX1A, SCD5, EEF1A2, CHGB, SULF1, KRT20, IRS2, INHBA, HMGA1, RPL36, GDF15, LXN, TGFBI, DIAPH2, NPDC1, MN1, MAP2K5, PTPRO, H2AC6, DGLUCY, LOC399491, TSC22D1,
SATB1, PLCB4, CCNB1IP1, WFDC1, SPOCK1, GALC, GREM1, HMGA2, ASAP2, NPIPB3, OGT, CD55, SFRP1, LGALS4, PTPRM, CD52, CTSS, TFPI2, MVP, ME3, BEX4, GAB2, MTMR11, F5, YBX3,
IGHMBP2, IGF1R, PLA2G4C, NEAT1, MAFF, RGS5, CYFIP2, SEC11A, VWA8, PABPC4, HLA-DPB1, TRD, FN1, OLA1, PDE4DIP, STK39, SLC6A15, HLA-DRA, ST3GAL6, OPHN1, TMOD1, VCAN, EFNA1, F2RL1, ATP5MC2,
ISL1, HLA-DPA1, NR3C1, NOP53, NBEA, ATP9A, SNHG32, LYZ, RNF128

Down-regulated or lower (58):
ACAT2, ADGRG2, ALDOC, ANP32E, AURKA, CCND3, CDC25A, CDC42, CDC6, CEP55, CLU, CNN3, CSTA, DBI, DDIT4, ENO1, FEN1, FGFR2, GALNT6, GCLM, GINS1, GINS2, HSPA2, IGFBP2, KRT13,
KRT14, KRT15, KRT5, KRT6A, LCP1, LMNB1, LPL, MATN2, MLLT11, MMP12, MMP7, MYBL2, NLRP2, PGAM1, POLE2, PRDX1, PTN, RFC2, RGS2, S100A2, S100A8, S100A9, SCGB1D2, SCGB2A2, SDF2L1,
SEPHS1, SFN, SHCBP1, SLC2A1, SLPI, TFRC, TUBB6, WFDC2
